Beta-Estradiol-150 mg/kg in Corn Oil-Rat-Liver-1d
Rattus norvegicus, Enrichr library DrugMatrix

Set type: genes differentially expressed in rat or human cells and tissues after a compound
Resource: https://ntp.niehs.nih.gov/drugmatrix/

Up-regulated or higher (310):
Adprs, Dnajc12, Mrpl17, Guk1, C18h18orf32, Mrps25, Abcf2, Chac1, Atp5mc1, Cavin3, Rpl39, Ipo7, Psmd6, Lsm8, Pon1, Klkb1, Nme2, Dctpp1, Cycs, Timm13, Cc2d1b, Gsta2, C1qbp, Osbpl9, Eef1b2,
Prdx2, Prps1, Eif5, Gdi2, Cyb5a, Hikeshi, Cops9, Eif3h, Ppa1, Rps15, Dnajc9, Mal2, Rps5, Ppp1ca, Tmed2, Gclc, Ftcd, Bri3, Inmt, Mrpl28, Pfkfb1, Ifrd2, Polr2i, Kifc1, Ugp2,
Atp5po, Slc48a1, Eif2s1, Nudt21, Pgls, Hmgb2, Plpp2, Cfl1, Psma6, Prc1, Rpl6, Mrfap1, Nob1, Tubb4b, Nr0b2, Mrpl18, Slc40a1, Cox19, Stmn1, Gstp1, Calm3, Crym, LOC100912041, Cmpk1, Srsf5,
Slc3a2, Nsa2, Npm1, Ywhah, Gnb1, Ddit4l, Exosc7, Rnf10, Cacybp, Psmb3, Naxd, Acta2, Mgmt, Micos10, Gspt1, Hrg, Ccdc47, RGD1563521, Bcas2, Ssna1, Cbs, Akr7a3, Rps8, Gars1, Tpm4,
Ndufb8, Rrm1, Rnf7, Hmgn3, Ptgr1, Vdac2, Samm50, Hprt1, Rps20, Akr1c14, Hmgn1, Rpsa, Ncln, Eif4e2, Eif2s2, Mif, Eif4ebp1, Psph, Mat2b, LOC685548, C10h5orf15, Lmcd1, Nqo1, Atp5pb, Rps17,
Manf, Sars1, Acox2, Gemin6, Bsg, Psat1, Pole4, Tpsb2, UGT1A6, Swi5, Bpnt1, Rad23b, Arrdc2, P4ha2, Creg1, Psmc1, Snw1, Itpa, Glyatl2, Ttn, Lyar, Hao2, Use1, Grpel1, RGD1564906,
Psmd2, Adtrp, Net1, Rexo2, Cct2, Fkbp11, Nap1l4, Hadhb, Proc, Sf3b2, Tmpo, Rpl29, Rangrf, Nipsnap1, Ube2b, Rps10, Phlda3, Tbce, Nudt4, Mbl1, C5h1orf210, Mrto4, Vdac3, Sec11a, Sae1,
Isyna1, Tmem147, Atad3a, Cyp2c6, Lig1, Rab5if, Adgre5, Tubb5, Rpl32, Rpl21, Mbd3, Tarbp2, Bzw1, Fem1b, Psma1, Cited4, Sod2, Txn1, Psma4, Rpl23, Ephx1, Hadh, Pnpla2, Trim28, Eef1e1,
Hspb8, Herpud1, Rpl10a, Coa5, Ubl4a, Fam98a, Srm, Rack1, Faap20, Fbl, Nme1, Mrps35, Eef1g, Nsun2, Nedd4, Tardbp, Pgam1, Tsku, Mtch2, Eif4a1, Pck1, Psmc2, Tmt1a, Gstm1, Gsta3, Tmem205,
Fkbp1a, Rps11, Tomm22, Rps3a, Gadd45gip1, Srxn1, Hspa8, Selenow, Psmc4, Lamp1, Ak3, Pold4, Pgrmc1, Pemt, Ran, Cdk1, Lurap1l, Gsr, Yars1, Rbbp7, Jagn1, Nedd8, Etf1, Bola3, Eif3g,
Orm1, Cisd1, Akr1a1, Tnfrsf9, Sult1e1, Polr2c, Lgals8, Acy1, Tmem41a, Copb2, Pcna, Rheb, Apoo, Dynll1, Rps19, Cyp3a23-3a1, Rpl10, Akr1b15, Slc25a3, Wdr12, Ddx1, Atp5f1d, Haao, Ugdh, Gar1,
Snrpel1, Ubqln1, Psmb7, Slc5a1, Snx3, Auh, Btf3, Usp5, Gclm, Adi1, Ttc1, Immt, Cuta, Creld2, Tcp1, Psmd13, Psmd3, Ndufa5, Puf60, Cdc42, Hspe1, Phb2, Rps6, Mgst1, RGD1561181,
ARD1, Insig2, Sec23b, Cox7a2l, Pgk1, Mrps12, Prdx1, Mrpl16, Reep6

Down-regulated or lower (290):
Aadac, Aadat, Abat, Abcc6, Abi1, Acaa2, Acadl, Acadm, Acly, Acox1, Acp2, Acsl1, Acsl3, Acss2, Adh1c, Adora3, Ahcy, Alad, Alcam, Aldh3a2, Aldh6a1, Amacr, Anapc5, Ang, Ankrd13c,
Apcs, Apoa2, Apoa5, Apoc1, Apoe, As3mt, Asgr1, Asic3, Aspg, Atp5f1a, Atp5mc3, Azgp1, Baat, Babam2, Bckdhb, C13h1orf115, C1qa, C1qb, C1qc, C1s, C2, C3, C4bpa, C4bpb, C9,
Ca3, Canx, Carhsp1, Ccl6, Cd302, Cd74, Cdc50a, Cdh1, Cdo1, Cebpa, Ces1c, Cfi, Clec4f, Clpx, Cmbl, Comt, Copz1, Cox7b, Cp, Cpb2, Cpn1, Crat, Crot, Csad, Csrp1,
Ctsc, Ctsl, Cxcl12, Cxxc5, Cyp1a2, Cyp2a2, Cyp2c11, Cyp2c22, Cyp2e1, Cyp3a18, Cyp4f6, Cyp51, Cyp7a1, Dcxr, Ddc, Decr1, Dgat2, Dhrs3, Dhtkd1, Dnajc3, Dnase1l3, Dnpep, Dpyd, Ebp, Echdc1,
Echdc2, Echs1, Eci3, Egfr, Ehhadh, Enpp3, Etfb, Ethe1, F10, Fabp1, Fabp7, Fads1, Fads2, Fah, Fahd2a, Fasn, Fbp1, Fcna, Fdft1, Fetub, Fgb, Fmo1, Furin, G0s2, G6pc1,
Gamt, Gc, Gck, Gckr, Ghdc, Gjb1, Gk, Glod5, Gls2, Glul, Gnmt, Grhpr, Gstt3, Gucy1b2, Hacl1, Hmga2, Hmgcs1, Hp, Hsd17b10, Hsd17b6, HSD3B, Ibsp, Icam1, Idi1, Inhbe,
Isca2, Itih3, Itih4, Khk, Pnp, Kmo, Kynu, Lamp2, Lcat, Ldha, Ldhal1, Lipc, LOC120101643, LOC120102456, LOC302085, Lrp1, Ltap1, Macrod1, Mag, Maob, Map2k5, Mat1a, Mcee, Mgat4b, Mpc1,
Mrpl15, Mrps5, Msmo1, Mtarc1, Mtarc2, Mvd, Ndfip1, Ndufa3, Nit2, Nlgn2, Notch2, Npc2, Nptxr, Nr1h3, Nr1h4, Nrep, Nsdhl, Nt5e, Oaf, Os9, Otc, P4hb, Pabir1, Pah, Pbld1,
Pccb, Pecr, Pgrmc2, Pigr, Pitpnb, Pklr, Plg, Plpp3, Pmpca, Pmvk, Pon2, Popdc2, Ppdpf, Ppp1r3c, Prdx4, Prodh2, Psmd4, Pttg1ip, Pxmp2, Rarres2, Rbp1, Rcbtb2, Rcl1, Rdh11, Retsat,
RGD1565157, RGD1565889, Rida, Rnase4, Rnls, Rpl12, RT1-Da, Sar1b, Sc5d, Scarb1, Scp2, Sdc2, Selenof, Selenop, Serpina10, Serpina3c, Serpina3m, Serpina3n, Serpind1, Serping1, Sert1, Sigmar1, Slc10a1, Slc19a2, Slc22a7,
Slc25a10, Slc6a13, Slco1a1, Slco2b1, Smad5, Snx5, Sod1, Spp2, Srd5a1, St3gal6, Stac3, Stap2, Stard10, Stat2, Stt3b, Sult1a1, SULT1C1, Sult2a1, Tacr1, Tm4sf4, Tmbim6, Tmem150a, Tmem176a, Tmem256, Tprg1l,
Tram1, Tsc22d1, Tst, Tuba1b, Tyrobp, Ugt2b15, Upb1, Vkorc1, Vps51, Vrk3, Vtn, Wbp1l, Yipf1, Zfand6, Zfp36l1
